Set: piribedil-2951
Species: Homo sapiens
Database: Harmonizome dataset CMAP Signatures of Differentially Expressed Genes for Small Molecules
Set type: small molecule perturbation
Association: gene-small molecule associations by differential expression of gene following small molecule perturbation
Measurement: gene expression by microarray

Increased expression (100):
- ADA2 (adenosine deaminase 2)
- RAD54L2 (RAD54 like 2)
- WWC1 (WW and C2 domain containing 1)
- RPL18 (ribosomal protein L18)
- AMPD3 (adenosine monophosphate deaminase 3)
- ITPKC (inositol-trisphosphate 3-kinase C)
- SP140 (SP140 nuclear body protein)
- CR1 (complement C3b/C4b receptor 1 (Knops blood group))
- NEB (nebulin)
- DMC1 (DNA meiotic recombinase 1)
- PPFIA4 (PPFI scaffold protein A4)
- PDLIM2 (PDZ and LIM domain 2)
- THTPA (thiamine triphosphatase)
- LILRB3 (leukocyte immunoglobulin like receptor B3)
- RPL13P5 (ribosomal protein L13 pseudogene 5)
- SIGLEC7 (sialic acid binding Ig like lectin 7)
- CD6 (CD6 molecule)
- RSPH14 (radial spoke head 14 homolog)
- TTLL3 (tubulin tyrosine ligase like 3)
- FSD1 (fibronectin type III and SPRY domain containing 1)
- MPZ (myelin protein zero)
- STK11 (serine/threonine kinase 11)
- CD3D (CD3 delta subunit of T-cell receptor complex)
- CTC1 (CST telomere replication complex component 1)
- SNX13 (sorting nexin 13)
- PDLIM7 (PDZ and LIM domain 7)
- RHOD (ras homolog family member D)
- GPR35 (G protein-coupled receptor 35)
- SLC25A44 (solute carrier family 25 member 44)
- FHL1 (four and a half LIM domains 1)
- MEFV (MEFV innate immunity regulator, pyrin)
- STARD13 (StAR related lipid transfer domain containing 13)
- SULT1B1 (sulfotransferase family 1B member 1)
- GRIK5 (glutamate ionotropic receptor kainate type subunit 5)
- RPS3A (ribosomal protein S3A)
- PLA2G6 (phospholipase A2 group VI)
- SLC12A4 (solute carrier family 12 member 4)
- PDE4DIP (phosphodiesterase 4D interacting protein)
- SPTAN1 (spectrin alpha, non-erythrocytic 1)
- ZFYVE9 (zinc finger FYVE-type containing 9)
- PODNL1 (podocan like 1)
- ITPR2 (inositol 1,4,5-trisphosphate receptor type 2)
- MYL4 (myosin light chain 4)
- SOX13 (SRY-box transcription factor 13)
- CELP (carboxyl ester lipase pseudogene)
- SCAPER (S-phase cyclin A associated protein in the ER)
- KCTD2 (potassium channel tetramerization domain containing 2)
- DVL1 (dishevelled segment polarity protein 1)
- FLT1 (fms related receptor tyrosine kinase 1)
- CLIP2 (CAP-Gly domain containing linker protein 2)
- ZNF528 (zinc finger protein 528)
- THAP3 (THAP domain containing 3)
- DOCK6 (dedicator of cytokinesis 6)
- RAB3D (RAB3D, member RAS oncogene family)
- COX6A2 (cytochrome c oxidase subunit 6A2)
- COBLL1 (cordon-bleu WH2 repeat protein like 1)
- WAS (WASP actin nucleation promoting factor)
- BBS9 (Bardet-Biedl syndrome 9)
- MST1 (macrophage stimulating 1)
- FCMR (Fc mu receptor)
- HAB1
- MMP14 (matrix metallopeptidase 14)
- PARP12 (poly(ADP-ribose) polymerase family member 12)
- HEG1 (heart development protein with EGF like domains 1)
- DTX4 (deltex E3 ubiquitin ligase 4)
- MMP25 (matrix metallopeptidase 25)
- TMEM63A (transmembrane protein 63A)
- FGL1 (fibrinogen like 1)
- KDM8 (lysine demethylase 8 (putative))
- EGR1 (early growth response 1)
- ISG20 (interferon stimulated exonuclease gene 20)
- OR7E156P (olfactory receptor family 7 subfamily E member 156 pseudogene)
- MREG (melanoregulin)
- PRF1 (perforin 1)
- GBF1 (golgi brefeldin A resistant guanine nucleotide exchange factor 1)
- ZNF337 (zinc finger protein 337)
- TLE3 (TLE family member 3, transcriptional corepressor)
- NFKBIL1 (NFKB inhibitor like 1)
- RRBP1 (ribosome binding protein 1)
- COL9A3 (collagen type IX alpha 3 chain)
- TGFB3 (transforming growth factor beta 3)
- IZUMO4 (IZUMO family member 4)
- ZNF280B (zinc finger protein 280B)
- ONECUT2 (one cut homeobox 2)
- AREG (amphiregulin)
- PLCG1 (phospholipase C gamma 1)
- STUM (stum, mechanosensory transduction mediator homolog)
- USP20 (ubiquitin specific peptidase 20)
- UPP1 (uridine phosphorylase 1)
- SGCG (sarcoglycan gamma)
- L3MBTL1 (L3MBTL histone methyl-lysine binding protein 1)
- SFI1 (SFI1 centrin binding protein)
- IGFBP5 (insulin like growth factor binding protein 5)
- CD300C (CD300c molecule)
- KIR3DX1 (killer cell immunoglobulin like receptor, three Ig domains X1 (pseudogene))
- GPRC5C (G protein-coupled receptor class C group 5 member C)
- PLCL2 (phospholipase C like 2)
- MET (MET proto-oncogene, receptor tyrosine kinase)
- MOB3B (MOB kinase activator 3B)
- MR1 (major histocompatibility complex, class I-related)

Decreased expression (100):
CBR1 TSEN2 FHIT NME3 CHM POGLUT1 ZBED8 BATF CTSL H2AC14 RAB1B PRKAG1 NAXD REEP4 DHX35 TARS2 RCN1 CWF19L1 TCEA2 PIGH KDM5C CIDEB MRPS34 TERT RPIA
NOL6 ZNF787 MBTPS2 AKTIP ZNF468 GLTP SCRIB URB2 UBE2S ITPA BRIX1 PPAN YY2 ACP2 H2BC11 ZFP30 RWDD2A RNF2 RLIG1 UBE2C PRKAR2B LAMP5 CCDC25 IPO8 PARL
UGGT1 TMEM183A PIM2 TMEM230 GRB2 GTF3C3 ZNF767P CDKN2D UBP1 DIXDC1 MYBBP1A PITRM1 HPS6 TMEM177 PEX26 EBNA1BP2 PARG LINC00115 E2F6 GAMT C17orf75 ABCC4 SERPINB6 HMGB3 TMEM184C
LRP3 SEC22A PTGES2 GPR63 TESC CFAP298 ENTR1 ABITRAM SGMS1 PSAT1 GMPPB PCOLCE2 SHPK SP1 NFS1 COQ4 RPS6KC1 CBX6 BEX1 GRAMD1B RBM28 SARS2 KCTD15 METTL8 TAF4B
